GSE189356 3 V 0 DEXAMETHASONE MOUSE
Mus musculus, Enrichr library RummaGEO DrugPerturbations 2025

Study: GSE189356
Set type: genes differentially expressed after treatment with a drug or compound
Resource: https://rummageo.com/

Up-regulated or higher (6):
- Fam167a (family with sequence similarity 167, member A)
- Hs3st4 (heparan sulfate (glucosamine) 3-O-sulfotransferase 4)
- Mast4 (microtubule associated serine/threonine kinase family member 4)
- Prss55 (serine protease 55)
- Ptpn13 (protein tyrosine phosphatase, non-receptor type 13)
- Zyg11a (zyg-11 family member A, cell cycle regulator)

Down-regulated or lower (11):
- Dbh (dopamine beta hydroxylase)
- Tlcd2 (TLC domain containing 2)
- Tmem97 (transmembrane protein 97)
- Lrrc17 (leucine rich repeat containing 17)
- Dclk3 (doublecortin-like kinase 3)
- Pcdhgc4 (protocadherin gamma subfamily C, 4)
- Arhgdib (Rho, GDP dissociation inhibitor beta)
- Sqle (squalene epoxidase)
- Ppfia3 (protein tyrosine phosphatase, receptor type, f polypeptide (PTPRF), interacting protein (liprin), alpha 3)
- Ldha (lactate dehydrogenase A)
- Pgam1 (phosphoglycerate mutase 1)
